# Tumor response to cytotoxic T-cells in B16-F10, OT-I T cells

Organism: Mus musculus
Source: BioGRID ORCS
Library: Brie (mouse) (CRISPRn, knockout, Cas9)
Format: Pool, positive and negative selection
Genes scored: 174
Analysis: MaGeCK
Hit criterion: Score.2 (p-Value) < 0.05 OR Score.4 (p-Value) < 0.05
Study: Pan D (2018), PMID 29301958

Phenotypic readout: cell proliferation|The authors screened for gene knockouts in a melanoma cell line that conferred increased resistance to killing by cytotoxic OT-I T cells, which have a high TCR affinity for an endogenous melanoma antigen|Knock out of genes with a positive log fold change score results in increased resistance to OT-I T cells. A negative log fold change score indicates that knock out of the gene resulted in increased sensitivity to OT-I T cells

Hits (174):
- Ptpn2: Log2 -3.63
- Rnf31: Log2 -3.4
- Eri1: Log2 -3.18
- Megf8: Log2 -3.14
- Fitm2: Log2 -3.03
- Pigs: Log2 -3.01
- Traf2: Log2 -2.98
- Vps4b: Log2 -2.97
- Usp18: Log2 -2.95
- Traf3: Log2 -2.94
- Eefsec: Log2 -2.91
- Mtch1: Log2 -2.87
- Ei24: Log2 -2.85
- Alg8: Log2 -2.84
- Aprt: Log2 -2.83
- Calr: Log2 -2.82
- Stub1: Log2 -2.79
- Pigu (phosphatidylinositol glycan anchor biosynthesis, class U): Log2 -2.78
- Gss: Log2 -2.74
- Slc7a11: Log2 -2.73
- Atp6v1h: Log2 -2.71
- Dscc1: Log2 -2.7
- Chtf8: Log2 -2.69
- Kmt2d: Log2 -2.69
- Atg5: Log2 -2.69
- Cwc27: Log2 -2.68
- Vps33a: Log2 -2.67
- Tmx2: Log2 -2.67
- Uba6: Log2 -2.66
- Asnsd1: Log2 -2.65
- Gpx4: Log2 -2.65
- Sptlc1 (serine palmitoyltransferase, long chain base subunit 1): Log2 -2.64
- Sptlc2: Log2 -2.62
- Sepsecs: Log2 -2.62
- Pigk: Log2 -2.62
- Tmed10: Log2 -2.58
- Tlcd1: Log2 -2.58
- Zpld2: Log2 -2.57
- Slc35a1: Log2 -2.55
- N4bp1: Log2 -2.54
- Rela: Log2 -2.51
- Vmn1r202: Log2 -2.5
- Vps11: Log2 -2.49
- Birc2: Log2 -2.49
- Mcl1: Log2 -2.48
- Map3k7: Log2 -2.48
- Itgav: Log2 -2.47
- Ube2n: Log2 -2.47
- Arf3: Log2 -2.46
- Ugp2: Log2 -2.45
- Rbm34: Log2 -2.44
- Ireb2 (iron responsive element binding protein 2): Log2 -2.44
- Sgo1 (shugoshin 1): Log2 -2.44
- Rmp64: Log2 -2.43
- Mosmo: Log2 -2.42
- Pih1d1: Log2 -2.41
- Nrbf2: Log2 -2.41
- Gpaa1: Log2 -2.4
- Rab1a: Log2 -2.39
- Rad51d: Log2 -2.39
- Otulin: Log2 -2.39
- Vps29: Log2 -2.37
- Atg13: Log2 -2.37
- Ptar1: Log2 -2.35
- Dlst: Log2 -2.35
- Ubr4: Log2 -2.35
- Ddx42: Log2 -2.35
- Steep1: Log2 -2.35
- Rer1: Log2 -2.34
- Cks1b: Log2 -2.34
- Ccnc: Log2 -2.33
- Atr: Log2 -2.32
- Uggt1: Log2 -2.31
- Gne: Log2 -2.27
- Aip (aryl-hydrocarbon receptor-interacting protein): Log2 -2.27
- Crocc: Log2 -2.27
- Prkcq: Log2 -2.26
- Vmn1r167: Log2 -2.25
- Med7: Log2 -2.25
- Tvp23b: Log2 -2.24
- Parn: Log2 -2.22
- Lman2: Log2 -2.2
- Prrc2a: Log2 -2.19
- Rhbdl2: Log2 -2.19
- Arf6: Log2 -2.18
- Ipo11: Log2 -2.17
- Smarce1: Log2 -2.15
- Tmed2: Log2 -2.15
- Usp24: Log2 -2.15
- Prdm10: Log2 -2.14
- Ccna2: Log2 -2.12
- Brinp2: Log2 -2.12
- Hnrnpf: Log2 -2.12
- Ccdc134: Log2 -2.12
- Trip11: Log2 -2.11
- Plpp2 (phospholipid phosphatase 2): Log2 -2.1
- Brwd3: Log2 -2.09
- Nudcd2: Log2 -2.09
- Ppcs: Log2 -2.09
- Mrps21: Log2 -2.09
- Gnb2: Log2 -2.09
- Chic2: Log2 -2.09
- Fnbp4: Log2 -2.09
- Ubtd1: Log2 -2.07
- Larp4 (La ribonucleoprotein 4): Log2 -2.06
- Exoc7: Log2 -2.05
- Akt1: Log2 -2.04
- Ikbkg: Log2 -2.03
- Ddx20: Log2 -2.03
- Ankrd46: Log2 -2.02
- Prl2c3: Log2 -2.01
- Hsd17b12: Log2 -2
- Mc1r (melanocortin 1 receptor): Log2 -1.99
- Anp32b: Log2 -1.99
- Ccs: Log2 -1.99
- Ssu72: Log2 -1.98
- Cyld: Log2 -1.98
- Ylpm1: Log2 -1.97
- Rbck1: Log2 -1.96
- Alg3: Log2 -1.94
- Rbbp4: Log2 -1.92
- Rnd2: Log2 -1.91
- Or6y1: Log2 -1.91
- Or8g54: Log2 -1.91
- Osgepl1: Log2 -1.91
- Gramd1b: Log2 -1.9
- Scyl1: Log2 -1.88
- Atf4: Log2 -1.87
- Slc33a1: Log2 -1.86
- Pak2: Log2 -1.86
- Kctd2: Log2 -1.85
- Hsd17b10: Log2 -1.83
- B3glct: Log2 -1.82
- Rpl22l1: Log2 -1.8
- Med23: Log2 -1.77
- Rwdd1: Log2 -1.76
- Pdzph1: Log2 -1.75
- Vmn1r2: Log2 -1.74
- Gpx1 (glutathione peroxidase 1): Log2 -1.74
- Rars2: Log2 -1.72
- Mogs: Log2 -1.71
- Ctps1: Log2 -1.69
- Socs1 (suppressor of cytokine signaling 1): Log2 -1.64
- Ropn1: Log2 -1.64
- Alk: Log2 -1.64
- Rce1: Log2 -1.63
- Tert: Log2 -1.61
- Lamtor4 (late endosomal/lysosomal adaptor, MAPK and MTOR activator 4): Log2 -1.59
- Nmt2: Log2 -1.58
- Lrrtm4: Log2 -1.55
- Pstpip2: Log2 -1.53
- Or5b98: Log2 -1.38
- Cep57l1: Log2 0.84
- Sult6b1: Log2 0.86
- Naa30: Log2 0.89
- Lrrc8a: Log2 0.91
- Or52ad1: Log2 0.99
- Wdr24: Log2 1.04
- Hnrnph1: Log2 1.06
- Kctd5: Log2 1.07
- Ubr5: Log2 1.15
- Cs: Log2 1.2
- Nf1: Log2 1.27
- Wdr20: Log2 1.34
- Wdr48: Log2 1.37
- Alad: Log2 1.38
- Kmt2b: Log2 1.82
- Stat1 (signal transducer and activator of transcription 1): Log2 2.44
- Jak1: Log2 2.5
- Setd2: Log2 2.72
- Jak2: Log2 3.1
- Ifngr1: Log2 3.44
- Ifngr2: Log2 3.53
- B2m: Log2 5.36

Cells: B16-F10 (Melanoma Cell Line)
Setup: T cell exposure, 1 Days, OT-I T cells
Phenotype: cell proliferation
